CPC013 VCAP 6H-hy-50940-10.0
Homo sapiens, Enrichr library LINCS L1000 Chem Pert

Set type: genes differentially expressed after treatment with a drug or compound
Resource: https://clue.io/

Up-regulated or higher (99):
- ABCF2 (ATP binding cassette subfamily F member 2)
- ACAA2 (acetyl-CoA acyltransferase 2)
- ADAM17 (ADAM metallopeptidase domain 17)
- AHCYL2 (adenosylhomocysteinase like 2)
- ALDH1A2 (aldehyde dehydrogenase 1 family member A2)
- ALDH3B1 (aldehyde dehydrogenase 3 family member B1)
- ANGEL2 (angel homolog 2)
- APOF (apolipoprotein F)
- APOOL (apolipoprotein O like)
- ARHGAP19 (Rho GTPase activating protein 19)
- ATF2 (activating transcription factor 2)
- BCL6 (BCL6 transcription repressor)
- BCLAF1 (BCL2 associated transcription factor 1)
- BLTP1 (bridge-like lipid transfer protein family member 1)
- C1QA (complement C1q A chain)
- C1QB (complement C1q B chain)
- CAPN10 (calpain 10)
- CCND2 (cyclin D2)
- CD164 (CD164 molecule)
- CD40 (CD40 molecule)
- CDO1 (cysteine dioxygenase type 1)
- CIZ1 (CDKN1A interacting zinc finger protein 1)
- COCH (cochlin)
- COPZ1 (coat protein complex I subunit zeta 1)
- CTRB2 (chymotrypsinogen B2)
- DECR2 (2,4-dienoyl-CoA reductase 2)
- DHX38 (DEAH-box helicase 38)
- DICER1 (dicer 1, ribonuclease III)
- DPM3 (dolichyl-phosphate mannosyltransferase subunit 3, regulatory)
- EPB41L1 (erythrocyte membrane protein band 4.1 like 1)
- EPS15 (epidermal growth factor receptor pathway substrate 15)
- EPS8L1 (EPS8 signaling adaptor L1)
- FERMT2 (FERM domain containing kindlin 2)
- FGA (fibrinogen alpha chain)
- GLO1 (glyoxalase I)
- GLRX (glutaredoxin)
- GPD2 (glycerol-3-phosphate dehydrogenase 2)
- GZMK (granzyme K)
- HERC6 (HECT and RLD domain containing E3 ubiquitin protein ligase family member 6)
- HIC2 (HIC ZBTB transcriptional repressor 2)
- ICA1 (islet cell autoantigen 1)
- ICAM2 (intercellular adhesion molecule 2)
- IGF2R (insulin like growth factor 2 receptor)
- IGFALS (insulin like growth factor binding protein acid labile subunit)
- ITGB4 (integrin subunit beta 4)
- ITSN1 (intersectin 1)
- KAZN (kazrin, periplakin interacting protein)
- KCNJ12 (potassium inwardly rectifying channel subfamily J member 12)
- KNG1 (kininogen 1)
- KRT5 (keratin 5)
- LGI2 (leucine rich repeat LGI family member 2)
- LGR4 (leucine rich repeat containing G protein-coupled receptor 4)
- LILRA6 (leukocyte immunoglobulin like receptor A6)
- LTBP4 (latent transforming growth factor beta binding protein 4)
- MAPKBP1 (mitogen-activated protein kinase binding protein 1)
- MARCKS (myristoylated alanine rich protein kinase C substrate)
- MARS1 (methionyl-tRNA synthetase 1)
- MEIS3P1 (Meis homeobox 3 pseudogene 1)
- MSX1 (msh homeobox 1)
- MT1G (metallothionein 1G)
- MTCL1 (microtubule crosslinking factor 1)
- NASP (nuclear autoantigenic sperm protein)
- NBR1 (NBR1 autophagy cargo receptor)
- NFIB (nuclear factor I B)
- NPY (neuropeptide Y)
- NR0B1 (nuclear receptor subfamily 0 group B member 1)
- NR4A2 (nuclear receptor subfamily 4 group A member 2)
- NRP1 (neuropilin 1)
- NTRK2 (neurotrophic receptor tyrosine kinase 2)
- PARP2 (poly(ADP-ribose) polymerase 2)
- PLGRKT (plasminogen receptor with a C-terminal lysine)
- PLXNB2 (plexin B2)
- PNOC (prepronociceptin)
- PPP2R5D (protein phosphatase 2 regulatory subunit B'delta)
- PRDM2 (PR/SET domain 2)
- PRDM4 (PR/SET domain 4)
- PRKCI (protein kinase C iota)
- PRR16 (proline rich 16)
- PSD4 (pleckstrin and Sec7 domain containing 4)
- PSG3 (pregnancy specific beta-1-glycoprotein 3)
- PTBP2 (polypyrimidine tract binding protein 2)
- PTMA (prothymosin alpha)
- PTPRF (protein tyrosine phosphatase receptor type F)
- PURA (purine rich element binding protein A)
- PYY (peptide YY)
- QKI (QKI, KH domain containing RNA binding)
- RASA1 (RAS p21 protein activator 1)
- SEC63 (SEC63 protein translocation regulator)
- SIGLEC8 (sialic acid binding Ig like lectin 8)
- SNHG20 (small nucleolar RNA host gene 20)
- SPICE1 (spindle and centriole associated protein 1)
- STUM (stum, mechanosensory transduction mediator homolog)
- SULT1E1 (sulfotransferase family 1E member 1)
- SYNE2 (spectrin repeat containing nuclear envelope protein 2)
- TBXA2R (thromboxane A2 receptor)
- TGFBR2 (transforming growth factor beta receptor 2)
- UTP14A (UTP14A small subunit processome component)
- ZNF10 (zinc finger protein 10)
- ZNF821 (zinc finger protein 821)

Down-regulated or lower (83):
- CPNE1 (copine 1)
- EML3 (EMAP like 3)
- CRK (CRK proto-oncogene, adaptor protein)
- OXA1L (OXA1L mitochondrial inner membrane insertase)
- ESRP2 (epithelial splicing regulatory protein 2)
- BMP1 (bone morphogenetic protein 1)
- BABAM2 (BRISC and BRCA1 A complex member 2)
- CHD3 (chromodomain helicase DNA binding protein 3)
- RNH1 (ribonuclease/angiogenin inhibitor 1)
- ZSCAN5A (zinc finger and SCAN domain containing 5A)
- COL8A1 (collagen type VIII alpha 1 chain)
- MYL9 (myosin light chain 9)
- CASP3 (caspase 3)
- CNOT4 (CCR4-NOT transcription complex subunit 4)
- FN1 (fibronectin 1)
- HTR3B (5-hydroxytryptamine receptor 3B)
- RAI14 (retinoic acid induced 14)
- BTC (betacellulin)
- ABCF1 (ATP binding cassette subfamily F member 1)
- NUP93 (nucleoporin 93)
- BLK (BLK proto-oncogene, Src family tyrosine kinase)
- MOK (MOK protein kinase)
- EIF4E2 (eukaryotic translation initiation factor 4E family member 2)
- CHMP6 (charged multivesicular body protein 6)
- GFPT1 (glutamine--fructose-6-phosphate transaminase 1)
- GPR65 (G protein-coupled receptor 65)
- EXOC3 (exocyst complex component 3)
- ASMT (acetylserotonin O-methyltransferase)
- METRN (meteorin, glial cell differentiation regulator)
- PSMD2 (proteasome 26S subunit ubiquitin receptor, non-ATPase 2)
- BNC2 (basonuclin zinc finger protein 2)
- HMG20B (high mobility group 20B)
- CROCC (ciliary rootlet coiled-coil, rootletin)
- CCND3 (cyclin D3)
- B4GALT7 (beta-1,4-galactosyltransferase 7)
- IL13RA1 (interleukin 13 receptor subunit alpha 1)
- GAL (galanin and GMAP prepropeptide)
- AGK (acylglycerol kinase)
- DUS1L (dihydrouridine synthase 1 like)
- NGRN (neugrin, neurite outgrowth associated)
- ABLIM1 (actin binding LIM protein 1)
- BTG3 (BTG anti-proliferation factor 3)
- RXYLT1 (ribitol xylosyltransferase 1)
- DLK2 (delta like non-canonical Notch ligand 2)
- YJU2 (YJU2 splicing factor homolog)
- ANXA11 (annexin A11)
- GDI2 (GDP dissociation inhibitor 2)
- ICAM1 (intercellular adhesion molecule 1)
- ESS2 (ess-2 spliceosome associated protein)
- CENPC (centromere protein C)
- JADE2 (jade family PHD finger 2)
- BAX (BCL2 associated X, apoptosis regulator)
- PAK6 (p21 (RAC1) activated kinase 6)
- DAG1 (dystroglycan 1)
- CACNB1 (calcium voltage-gated channel auxiliary subunit beta 1)
- HADHB (hydroxyacyl-CoA dehydrogenase trifunctional multienzyme complex subunit beta)
- STXBP2 (syntaxin binding protein 2)
- CDC25B (cell division cycle 25B)
- RFX5 (regulatory factor X5)
- ZSWIM1 (zinc finger SWIM-type containing 1)
- TMCO1 (transmembrane and coiled-coil domains 1)
- ASGR1 (asialoglycoprotein receptor 1)
- ASGR2 (asialoglycoprotein receptor 2)
- KAT6A (lysine acetyltransferase 6A)
- DHRS2 (dehydrogenase/reductase 2)
- HGFAC (HGF activator)
- CAPN1 (calpain 1)
- FPR3 (formyl peptide receptor 3)
- ARID5B (AT-rich interaction domain 5B)
- LYRM1 (LYR motif containing 1)
- EHD4 (EH domain containing 4)
- SMIM8 (small integral membrane protein 8)
- P4HTM (prolyl 4-hydroxylase, transmembrane)
- CDC14B (cell division cycle 14B)
- HFE (homeostatic iron regulator)
- EED (embryonic ectoderm development)
- ENPP1 (ectonucleotide pyrophosphatase/phosphodiesterase 1)
- RSU1 (Ras suppressor protein 1)
- CLK4 (CDC like kinase 4)
- CORIN (corin, serine peptidase)
- MAPKAPK2 (MAPK activated protein kinase 2)
- SCP2 (sterol carrier protein 2)
- GRB10 (growth factor receptor bound protein 10)
